Organism: Homo sapiens
Source: Enrichr library L1000 Kinase and GPCR Perturbations
Set type: genes differentially expressed after knockdown, knockout, mutation or overexpression of the named gene
Resource: https://clue.io/

Up-regulated or higher (300):
GP9, WTAP, COL4A3, EPB41L4A, POU3F3, CD5L, APBA1, SCN7A, NOVA2, RASAL2, NBR2, MTNR1A, ST8SIA2, H3C1, ZNF208, ADGRE3, H3-4, SH2D3A, SPATA2, PHKB, IGF1R, SLC25A23, ARNT, JAG2, SKIC8,
OR10H2, CLEC7A, TIAM1, LECT2, E2F2, H2BC14, KLF3, CCL16, SMARCA4, SHH, PRUNE1, RXFP3, LOC647070, EFCAB11, BICDL1, PLA2G2E, CNOT9, SEMA4F, CCDC51, GPR45, MTMR7, KCTD15, KRTAP4-7, PRKN, MINDY3,
TRAIP, ZNHIT2, ZNF3, BTN2A3P, RPS6KA6, EPHA3, NUP93, KANSL1L, BMP6, ELP6, RWDD2A, EXOSC7, BCL3, DNM2, LARP7, GPR176, PSG1, LRRC42, KMT2A, PCDHGA1, SRBD1, CASS4, CRYBG2, SREBF2, RBMXL2,
PDE6H, PHLPP2, HEMK2, CCT8, RPL7, HYDIN, PSG11, ZSCAN12, HEMK1, RELB, PITPNM3, FGF22, IFNA7, S1PR1, PPP1R13L, ELAC2, GJA9, NPY2R, TRPC7, PATZ1, EDN2, RYK, HNF4G, SURF2, PRPS1L1,
ARIH2, MINDY1, KCNV2, LIMD1, KDM4A, B4GALT7, GPR173, TADA2A, MMP20, HCRT, MEAK7, ZNF614, FBXO22, CHRNB3, LIG3, KIAA1654, ZNF550, ALDH6A1, NPY4R, NPC1, LRRC3, ERC2-IT1, SLC7A4, SZT2, TPM1,
MINDY2, LCAT, ADAM20, GRIP2, NFYC, CATSPERG, ZNF391, KIR3DX1, LINC00474, P2RY1, HRH4, FRAS1, SLC29A2, MBD3, GABARAPL3, CRY2, CHRM3, KIF24, RALGDS, USP22, HDAC6, MED16, OR5I1, ELK4, SCFD1,
IDUA, CDC25A, TMPRSS2, POLD1, GPR12, MLLT10, CPEB3, CCKAR, PTPN21, FLJ11710, ULK4, HR44, CBLL1, SESN1, GUCA1B, FAM120C, ZNF197, EPM2A, TIMP1, LINC02249, AARSD1, GCKR, CCDC85B, EEF2KMT, COL19A1,
COQ7, WDR48, MPC2, TECPR2, SETD4, THAP9, RARS2, TCOF1, SOS2, ZFTRAF1, CTDSPL, OR11A1, MAGEA8, GABRG3, TNFRSF9, DDX42, TRPM3, DMAC2L, ADGRE1, SCN10A, CYP3A43, TAS2R7, GCGR, MPL, CCNF,
BMP8B, ZFP2, SNRPA1, MAPK4, DGKQ, GCNT4, GOLGA6A, ZNF839, SIM1, LOC100506162, ADAM22, STAP2, GJB3, PYCR3, IGF2BP2, ZNF571, TMEM140, MGAT5, STAT5B, GPX5, DAZL, RBM25, NPR3, LOC100128640, ADRB2,
CPLX2, ZNF695, SPTLC3, TIMM8A, TLR4, API5, NT5M, MBNL1, ACKR5, MTRF1L, KCNE1, ARFGAP1, BCKDHB, ST3GAL5, NUP188, DEAF1, TMOD2, RBMS2, PSORS1C1, SCRN3, FAM86C1P, DMP1, EXOC7, DHX58, PAPOLB,
TBC1D30, RASA1, SF3A1, GLUD2, KRTAP5-9, CDKAL1, AGRP, CDKN2D, LDLR, FAR2, ANKRD26, ZNF174, ADRA1A, KLHL12, ENTPD5, ZNF205-AS1, GABPA, SEC14L3, ACADL, PBRM1, SENP6, YAF2, SCNN1D, FAM186A, MSH6,
SAG, AKIRIN2-AS1, LUZP2, HEXA-AS1, RNF32, ABCA5, LOC100130741, IL17A, ARHGEF12, TNNI3K, WDR5B, CCDC121, RGS12, NPRL3, PLEKHH3, PEX10, NPTX2, OR6A2, MYO19, ZNF132, RGCC, LSM14B, GPATCH4, KIF2A, UMPS

Down-regulated or lower (300):
ABCC9 ABRAXAS2 ACADVL ADAM18 ADAMTS12 ADAMTS7 ADGRB3 ADORA1 ADTRP AKAP6 ALG12 AMELY ANKRA2 ANP32CP AP3B1 AP4E1 ARHGAP1 ARID3A ARID4B ARK2N ARMC7 ASMT AVPR2 BCL2 BCORL1
BEND5 BRD7P3 BTG4 C10orf95 C11ORF48 C13ORF41 C2CD5 CABP2 CACNA1G CACNG5 CADPS CAMK1G CBLB CCNB1 CCR4 CCZ1 CDH8 CDK13 CDK5R2 CDKL5 CENPO CFAP410 CHRNA10 CHRNA4 CIITA
CLDN9 CLSTN3 CMA1 CMKLR2 CNGA3 CNGB1 CNPY4 CNTFR CPNE6 CRCP CRYM CSF2 DCHS2 DCTN2 DGKG DIAPH2-AS1 DLGAP2 DNM1 DOCK5 DPY19L1P1 DRP2 ECE1 ECH1 EDA EED
EEF1A1 EIF4G3 EPO ESR1 EXOC6B F2RL3 FAM163A FAM204A FARS2 FASTKD4 FBXL18 FBXO24 FBXW10B FER1L4 FGF23 FNDC4 FOXN3-AS2 FOXP3 FUT7 GABRA4 GDF15 GIPR GMEB1 GPR25 GPR31
GPR32 GRIN2B GRM1 GRTP1 GSK3A GSN-AS1 GUCY1B2 GYPE GYS2 HAND2 HCFC1 HIF1AN HMOX2 HNF1A HNF4A HOXA6 HSPA12A HTR1E HTR6 HTR7 HUNK ICMT IFNA6 IGH IGHG1
IL24 ING1 INHA INSRR INTS9 IQSEC2 ITGAE JAK3 JPH2 KCNA4 KCNH1 KCNJ14 KDM4C KIF5A KLF17P1 KLF8 KRT36 KRT84 LARGE1 LCT LHX1 LILRA5 LIMK1 LINC00652 LLPH
LMAN1L LOC100288594 LOC400084 LOC441601 LOC57399 LOC79999 LRRC41 LRRN2 LYPLA2 MAGEL2 MAP1A MAPK11 METTL4 MIER2 MKRN3 MMP27 MRPL58 MSH4 MSX2 MUC8 MYL10 MYT1 N4BP2L2-IT2 NAB1 NABP2
NCAPH2 NDUFA9 NECTIN1 NEU3 NEURL1 NEUROD6 NKX6-1 NMUR1 NR2E1 NRIP2 NTN3 NUP88 NYX OGG1 OPA1 OR12D3 OR1A1 OR2H2 OR3A2 OTUD7B OVOL1 PAX3 PCDHA2 PCDHB1 PCDHGA11
PCYT1A PDX1 PEAK1 PF4V1 PGCKA1 PHEX PKNOX2 PLEKHB2 PPARD PPIA PRDM2 PRLR PRX PSD PSME2 PTGS2 PTPN22 PTPRN PVT1 R3HDM1 RASGRF1 RBP3 RCE1 RGR RGS6
RHO RNASEH2B ROM1 RPIA RPL17 RPL21 RPL23A RPL30 RPL32 RPL41 RPL7A RPLP0 RPLP1 RPS13 RPS18 RPS24 RPS4X RRAGA RRP8 SCAND1 SCAND2P SCN2B SDC1 SDF2 SEMA6B
SFT2D2 SIGLEC7 SLC18A3 SLC19A4P SLC22A13 SLC22A17 SLC5A2 SLC8A2 SMIM2 SNAPC3 SNX29 SOCS3 SPATA6L SPDEF SPRED2 SRPX2 SUCLG1 SYP TACR1 TAFAZZIN TAPT1 TAS2R14 TERF2IP THTPA TIAL1
TINF2 TLL2 TMEM209 TMOD1 TNFRSF21 TNXB TPT1 TRADD TRIM17 TSPO2 TTLL3 UCP1 UCP3 ULBP1 VDAC3 WRNIP1 XCR1 ZBED4 ZBTB7A ZC3H13 ZCCHC4 ZFHX2 ZFR2 ZNF221 ZNF688

Set: PPARG knockdown 96h HCC515
